Organism: Homo sapiens
Source: Harmonizome dataset LINCS L1000 CMAP CRISPR Knockout Consensus Signatures
Set type: gene perturbation
Association: gene-gene associations by differential expression of gene A following perturbation of gene B
Measurement: gene expression by L1000 assay

Increased expression (250):
FIS1 XPO7 RGS5 ID1 XIC AKAP8 BMP2 LPCAT1 NRN1 GET1 RNF167 TFF1 APOLD1 TNS1 METRN STOM NTRK2 BHLHE41 PBX1 PODXL VWF ANXA6 RFTN1 FABP7 CD93
LAPTM5 S100P ISG15 TIE1 SLC39A6 LIMCH1 EGR2 ALDH5A1 AKAP12 LDB2 PTCH1 PSMD4 ID4 MBOAT7 CCN2 HOPX ADIRF RPS6KA2 PLK1 PFKFB3 CDH5 ACKR3 CXCL12 ITM2C SPARCL1
FAM107A ADCY3 PALLD SPOCK2 IMPDH2 PDE4B RGCC EFNB2 HLA-DQA1 FXYD6 COL14A1 MEF2C MYH11 TRRAP SMC1A GPRC5A SEL1L3 FMO2 ACTA2 PBX3 RAPGEF2 ADO ID3 GOLGA8H COPS7A
NCAPD2 MMP3 ETS2 ACOT7 RASSF2 ALDOA SPRY2 TARP MET CH25H PTN A2M ECPAS EIF4G3 IFRD2 CEACAM6 IFITM1 FGFR3 KIF2C OLFM1 OGN SPARC GRK5 ERG GPR107
KRT13 SASH1 NLGN4X RBBP4 BLTP2 NR4A1 PER2 UBA1 HBEGF C1R IGF1 FKBP10 SPRED2 GOLGA8A SELENOP MAB21L2 EPHB4 SLC19A1 PRPF8 MEG3 TBX3 AUTS2 GSTP1 TIMM17B TPBG
NASP TMEM204 AFF1 GABARAPL1 IFIT1 FHL1 LANCL1 TFF3 TPX2 ANOS1 SEC14L1 INSR AREG PLVAP MAGI2 FBLN5 NES ELN SLC2A5 PRKD2 DIAPH2 FLT1 KCNJ16 PMP2 PLEKHA5
GPX1 NEBL PDE4D LHFPL6 QPRT ATP9A ADAR SIRT3 ANKFY1 UST DCTN4 MARF1 HIP1 PAMR1 DST SEMA4D ENPP2 JPT2 SRSF1 GALNT7 TUBB2A PDZD2 TMEM47 RET MKI67
PRRC2B MPRIP CDH1 SEMA6A RALBP1 PXDN NR4A2 MDC1 DDX17 PCDH17 SFTPA2 MAP4K4 PTTG1IP TAF9B NAV2 ECM1 HNRNPU UTRN ASAP1 GLG1 SORL1 MACF1 KANK2 KLF7 HOOK2
IL13RA2 FGF1 TGM2 PDAP1 SEMA3C TJP2 FGFR1 EIF4A1 BIN1 TMCC2 NKX2-2 KIAA0232 DCHS1 SIK1 RHOF TENT5A C1QA THBS4 NEFH RBM34 THBD STAT3 PDGFRL PRRX1 PER3
UBE2H SEMA3B TMEM255A PRKDC FBN2 ZNF185 CAPNS1 MALT1 HMGB3 MTHFD1 VPS28 ESR1 NDRG4 SERPINB6 RUBCN CSGALNACT1 ITGB2 KIF1B SUCLG2 MME MSN PKIA MAGED2 CDIPT ENG

Decreased expression (247):
HS2ST1, APOD, CSTA, GABRP, SERPINF1, S100A8, S100A9, CA12, SCGB1D2, STXBP2, RPS4Y1, TPSAB1, IGFBP1, SERPINB2, NMU, TIMM22, CTSH, SCGB2A1, H1-2, PLIN2, TMEM158, RRAGA, KRT10, AKR1C3, USP3,
LTF, BMP4, PRAME, TGFBI, APOC1, VTCN1, NVL, LYZ, KDM5D, PLOD2, KRT5, CPB1, RUBCNL, PERP, FABP5, NUPR1, COCH, MMP7, DNAJA3, CST1, CD36, IPO13, HERPUD1, KRT23, LPAR6,
DCT, AMIGO2, CXCL10, CXADR, CNN3, BAD, HPGD, APOB, H2BC12, DEPTOR, DSP, AHSG, PROM1, ACSL4, AK4, PLAAT4, SELENOF, S100A2, OSBPL8, HMGCS1, ANXA4, TPD52L1, QPCT, CNPY3, FST,
CFB, EMX2, CHAC1, SPP1, APOH, GNAO1, AFP, SCN3A, SNAP23, RABGGTB, PKP2, ALDH1A1, ALOX5, ATP2B1, CD84, GPR88, CLGN, APOA1, H2BC5, SINHCAF, LGALS2, CASP8, UXT, KLK11, SNAI2,
KYNU, H2AC25, CST6, HNMT, FXYD2, GATA6, OAT, FGB, UGT2B28, SIX2, OVGP1, MGAT2, APOA2, DDX3Y, CXCL11, RGS10, BTG1, ALB, AMBP, HDAC9, ANXA1, CD1E, FTH1, PLAAT3, EIF1AY,
HPGDS, TMEM14B, CMAHP, LSM5, CTBS, TOX3, SLC3A1, POLR2D, RSL24D1, FCN1, SERPINE2, KLK5, CHPT1, SQLE, LCN2, CYP1B1, SLC38A1, FADS1, DDIT3, COBLL1, FCER1A, H2AC8, HCRT, SLC12A8, GSTM3,
TNFAIP8, CCL19, ACTR3, CCNB1IP1, NPM3, HSPA2, NEDD4, TSC22D1, RNASE6, SLC38A2, UCHL3, FMO5, ASGR2, F5, NHS, HS3ST1, CLEC2B, SH3GLB1, SERP1, FADS3, PRKACB, TFPI, ACSM3, SERPINA7, HSPB1,
PLEKHF2, PECR, SAT1, DKK1, OSBPL10, LGR5, IL1RN, ROR1, LOXL1, LRRC40, SEC61B, F2RL1, TUBA1A, BCHE, EREG, CCR7, FGG, RND3, IDO1, ENAH, PLPPR1, SH3BGRL, S100A12, PID1, TDO2,
MPC2, SCGB2A2, S100A10, TEX10, IL7, MAD2L1, SFN, UGT2A3, CCL20, EMP3, GPX2, ZCCHC10, PBLD, CD40, ZFP36L1, SPTSSA, ALDH3A1, LYN, PMEL, LDOC1, CDHR1, DEGS1, PLA2G7, LIMS1, NSG1,
USP9Y, LEF1, CKS2, CLDN1, SC5D, METTL5, TUFT1, LAMB1, ARHGAP29, TNFSF10, RNF43, DKK4, COMMD8, CEMIP, H2BC9, LRRC31, COL10A1, SLC38A6, MEIS2, PSPH, RRAS2, HABP2

Gene list: CCDC71
coiled-coil domain containing 71.  (NCBI Entrez Gene Database, 64925)
Link: https://ncbi.nlm.nih.gov/gene/64925
